BRD-K64860758
Homo sapiens, Harmonizome dataset LINCS L1000 CMAP Chemical Perturbation Consensus Signatures

Set type: small molecule perturbation
Association: gene-small molecule associations by differential expression of gene following small molecule perturbation
Measurement: gene expression by L1000 assay

Increased expression (181):
HSP90B1, HSPA5, SEC63, PDIA4, SEL1L3, DOCK10, ATP2A2, KTN1, GSTA3, HMBOX1, NACA, GSTA1, CRELD2, PDIA6, PCK2, HERPUD1, ERBB3, ZMYND8, ZBTB24, SEL1L, TPR, EZR, ADCY7, MLEC, SCD,
MCCC2, HMGCS2, RBM26, TPP2, ARMCX3, SLC2A6, MBTPS1, PTPRZ1, UBAP2L, TMEM131, HYOU1, CD27, ECHDC3, NFE2L1, COPA, MACF1, PI4KA, PXDN, SERPINH1, HSPD1, TPD52, PRSS12, HSPA4, CYB561, STAT2,
FRYL, FNDC3B, BCLAF1, HSP90AB1, LSS, MAPRE2, PER1, GRB10, CDK2AP2, UBE3B, GIT2, CLCN6, HSPH1, YTHDC1, FASN, ZFP36, RPN2, DHCR7, ACO2, MICAL1, DNAJB9, DDIT4, SREBF1, ABCG1, MGLL,
SLC38A1, SLC43A1, CBL, SEC62, FICD, SEMA4D, HMGCR, DNAJA1, PABPC1, HIPK1, OSBPL1A, VPS13B, SERP1, CBS, SQLE, CLCA2, NUCLEOLIN, SDF2L1, RANBP2, MSN, IARS1, MCM2, TRPM6, TESK1, SERINC1,
HUWE1, ALCAM, BBS1, AP3B1, XBP1, WLS, RPS20, CD164, CRELD1, TAF1C, IGSF3, CHMP2A, WBP2, SLC6A9, ATP1A1, GGCX, TLN1, PAPSS2, KATNIP, SDC3, MID2, COL6A1, ABLIM1, AKAP9, CALR,
NRCAM, ABCA1, SCUBE3, MYO1C, DZIP3, HSPA6, DAP, ZNF281, P4HB, MZF1, CHORDC1, PIGR, SREBF2, STARD5, ATRN, ZNF324, ROCK1, TNFRSF17, LINC01963, ANKS1A, NEAT1, DCAF16, RBM39, DMPK, SEC14L1,
INA, NUDC, PRPF8, CWC25, HSPA9, DHX38, MVP, AHSA1, AARS1, HSPE1, NUPR1, MZB1, ITSN2, ZFAND5, CBX5, ZNF778, EIF4H, TCP11L1, HIP1, LDLR, UPF1, NDFIP1, NFKB1, LOC730101, CDV3,
PLOD1, ZZEF1, DPYSL2, ACTN4, MPDZ, ACSL3

Decreased expression (242):
PSMA4, HIGD1B, ACOT9, ATP5MJ, CINP, LYRM1, RBMX2, MED27, TMEM106C, IDH3B, NSL1, TTC4, CCNB2, ORC5, PPP2R3C, RLIG1, FAM162A, THAP3, POLR3K, ASNSD1, TRAPPC3, TMEM11, FNTA, ETF1, FERRY3,
RERGL, DCUN1D1, RLN1, SMS, HBQ1, FSCN2, ITGA2B, LSM2, SGCB, ATOX1, ITGAE, RFK, PPBP, PDE10A, ATP5MF, VRK1, LIM2, VPS26A, NUDT1, PSMC1, PAK1IP1, VDAC3, METTL9, RRP8, MAP6D1,
POLR2G, RPP30, ITPA, PARPBP, BIRC5, DHRS7B, HOXD9, ZNF35, NDUFB1, RAB40AL, POLD3, PUS3, ESR1, ZMYM1, CBX3, RANBP6, S100A13, PFDN1, AAGAB, DLGAP1, POLR2H, PSMA6, FKBP3, KCNC2, KIF18B,
SEC11A, PLEKHF1, PSMD13, POP7, TRIAP1, UNC50, NFU1, TBK1, AGAP2, SNHG32, CXCL3, ZSCAN16, ZFAND1, SNX6, ERI2, TRAPPC4, CPLX2, GGPS1, ZWINT, VTI1B, NKAPD1, FKBPL, STX8, C5orf15, ZNF200,
NUBP2, THYN1, GPN1, MRTFB, LIFR, LYPD1, XPA, DYNLRB1, MCMBP, BTBD1, TEX30, GLMN, SEMA6C, ZMPSTE24, TSKS, MYT1L, ZNF771, RPS14P3, STEEP1, MIOS, ORC4, EIF4E2, CSTF1, SLC25A14, TMEM62,
METTL22, LIPT1, COA1, COPS7B, TXNDC9, DRG1, TYROBP, HOXA10, CDKN2C, SLC2A8, GTF3A, ABRAXAS2, GEMIN6, COX11, TLR3, ATP5MC1, WDR25, DDX50, RFC4, PUDP, SRCAP, ST7, ING3, PALS1, CMC2,
KLF5, NCAPD3, MUL1, BARD1, KATNBL1, GNG10, RWDD2B, SNRPB, CAMLG, PIGH, MSRB1, GNLY, SCNM1, TPMT, CDR1, POP4, ACTR5, VBP1, NPHS1, ST20, CYP7B1, PF4, CEACAM3, GEMIN2, HOXD13,
DTYMK, MEAF6, SLC25A12, WTAP, E2F6, PFDN5, HUS1, POLE2, TSSC4, DEPDC1, MRPL22, DUT, SLC25A46, GSTO1, ELP5, CCT7, CLASP2, DDO, HBB, MED7, GRK1, MED18, RACGAP1, ZNF443, GABRG3,
SETD3, EIF1AX, RMI1, NDUFA9, GPR6, SEPTIN7, DDRGK1, GEMIN7, MTCH2, MRPL58, TUSC2, TIMM17B, TMCO1, FASLG, ANO3, C1orf216, AURKA, RLN2, DUSP13B, TMEM9B, GZMB, UPK3A, COPS3, RTP4, PARP3,
LPAR6, FNDC8, EIF4E, UBE2D4, GCHFR, FGF3, HSD17B11, PIGQ, ITPKA, COMMD9, FOXG1, FAM111A, NEDD8, UTP11, TARBP2, BAG5, CCNB1IP1
